# CPC006 THP1 6H-BRD-K71726959-122.55

Organism: Homo sapiens
Source: Enrichr library LINCS L1000 Chem Pert
Set type: genes differentially expressed after treatment with a drug or compound
Resource: https://clue.io/

Up-regulated or higher (68):
- CCND2 (cyclin D2)
- P4HA2 (prolyl 4-hydroxylase subunit alpha 2)
- PATJ (PATJ crumbs cell polarity complex component)
- FHL2 (four and a half LIM domains 2)
- ARHGAP19 (Rho GTPase activating protein 19)
- ALOX5AP (arachidonate 5-lipoxygenase activating protein)
- RARB (retinoic acid receptor beta)
- ATP1B1 (ATPase Na+/K+ transporting subunit beta 1)
- IGF1R (insulin like growth factor 1 receptor)
- CEP104 (centrosomal protein 104)
- VAMP1 (vesicle associated membrane protein 1)
- AFF1 (ALF transcription elongation factor 1)
- CCL5 (C-C motif chemokine ligand 5)
- CDK10 (cyclin dependent kinase 10)
- AGRN (agrin)
- DTX2 (deltex E3 ubiquitin ligase 2)
- KCNJ12 (potassium inwardly rectifying channel subfamily J member 12)
- OR10J1 (olfactory receptor family 10 subfamily J member 1)
- PIGF (phosphatidylinositol glycan anchor biosynthesis class F)
- P2RY14 (purinergic receptor P2Y14)
- TAF6 (TATA-box binding protein associated factor 6)
- FGFR4 (fibroblast growth factor receptor 4)
- CAV1 (caveolin 1)
- ATXN1 (ataxin 1)
- PCLAF (PCNA clamp associated factor)
- NPAS2 (neuronal PAS domain protein 2)
- PTMA (prothymosin alpha)
- CYP51A1 (cytochrome P450 family 51 subfamily A member 1)
- ULK2 (unc-51 like autophagy activating kinase 2)
- JMJD7 (jumonji domain containing 7)
- GMDS (GDP-mannose 4,6-dehydratase)
- ABCA5 (ATP binding cassette subfamily A member 5)
- PPFIBP2 (PPFIB scaffold protein 2)
- WDR7 (WD repeat domain 7)
- ATP6V1E1 (ATPase H+ transporting V1 subunit E1)
- ARID4B (AT-rich interaction domain 4B)
- ENDOU (endonuclease, poly(U) specific)
- DICER1 (dicer 1, ribonuclease III)
- PPP2R5D (protein phosphatase 2 regulatory subunit B'delta)
- TBC1D1 (TBC1 domain family member 1)
- PRR14 (proline rich 14)
- NPR2 (natriuretic peptide receptor 2)
- BIN3 (bridging integrator 3)
- KRIT1 (KRIT1 ankyrin repeat containing)
- ITGA8 (integrin subunit alpha 8)
- MAP3K7 (mitogen-activated protein kinase kinase kinase 7)
- ALMS1 (ALMS1 centrosome and basal body associated protein)
- IGHM (immunoglobulin heavy constant mu)
- P2RY2 (purinergic receptor P2Y2)
- TANC2 (tetratricopeptide repeat, ankyrin repeat and coiled-coil containing 2)
- HAX1 (HCLS1 associated protein X-1)
- IFNW1 (interferon omega 1)
- RRN3 (RNA polymerase I transcription factor RRN3)
- RBCK1 (RANBP2-type and C3HC4-type zinc finger containing 1)
- KIAA0894
- ESR1 (estrogen receptor 1)
- ODR4 (odr-4 GPCR localization factor homolog)
- ABCA6 (ATP binding cassette subfamily A member 6)
- PHGDH (phosphoglycerate dehydrogenase)
- POU3F2 (POU class 3 homeobox 2)
- TAF4 (TATA-box binding protein associated factor 4)
- ALPK1 (alpha kinase 1)
- ARHGAP22 (Rho GTPase activating protein 22)
- REEP4 (receptor accessory protein 4)
- CD80 (CD80 molecule)
- ID4 (inhibitor of DNA binding 4)
- CDC45 (cell division cycle 45)
- IDH3A (isocitrate dehydrogenase (NAD(+)) 3 catalytic subunit alpha)

Down-regulated or lower (44):
- NQO2 (N-ribosyldihydronicotinamide:quinone dehydrogenase 2)
- ZNF862 (zinc finger protein 862)
- NUP62 (nucleoporin 62)
- CYP3A43 (cytochrome P450 family 3 subfamily A member 43)
- EPHX2 (epoxide hydrolase 2)
- HCG4B (HLA complex group 4B)
- SLC38A6 (solute carrier family 38 member 6)
- TNFRSF25 (TNF receptor superfamily member 25)
- CTTN (cortactin)
- TFDP1 (transcription factor Dp-1)
- CSN1S1 (casein alpha s1)
- EPHA3 (EPH receptor A3)
- EPB41L2 (erythrocyte membrane protein band 4.1 like 2)
- TPI1 (triosephosphate isomerase 1)
- CST6 (cystatin E/M)
- PPP2R3C (protein phosphatase 2 regulatory subunit B''gamma)
- RBMS1 (RNA binding motif single stranded interacting protein 1)
- AMZ2 (archaelysin family metallopeptidase 2)
- ETFB (electron transfer flavoprotein subunit beta)
- COASY (Coenzyme A synthase)
- OSGIN1 (oxidative stress induced growth inhibitor 1)
- IER3 (immediate early response 3)
- LRRC15 (leucine rich repeat containing 15)
- ENPP1 (ectonucleotide pyrophosphatase/phosphodiesterase 1)
- PAIP1 (poly(A) binding protein interacting protein 1)
- CSN2 (casein beta)
- CAST (calpastatin)
- TSPAN3 (tetraspanin 3)
- CMKLR1 (chemerin chemokine-like receptor 1)
- ADK (adenosine kinase)
- IL13RA1 (interleukin 13 receptor subunit alpha 1)
- CSRP1 (cysteine and glycine rich protein 1)
- BCLAF1 (BCL2 associated transcription factor 1)
- CCDC92 (coiled-coil domain containing 92)
- ILK (integrin linked kinase)
- TIAM1 (TIAM Rac1 associated GEF 1)
- ABCB6 (ATP binding cassette subfamily B member 6 (LAN blood group))
- FAM184A (family with sequence similarity 184 member A)
- RUSF1 (RUS family member 1)
- ADAMTS9 (ADAM metallopeptidase with thrombospondin type 1 motif 9)
- CGGBP1 (CGG triplet repeat binding protein 1)
- BCAT1 (branched chain amino acid transaminase 1)
- CDT1 (chromatin licensing and DNA replication factor 1)
- CD68 (CD68 molecule)
